# CA-75-HA22_10uM (part 2 of 2)

Organism: Homo sapiens
Source: Harmonizome dataset NIBR DRUG-seq U2OS MoA Box Gene Expression Profiles
Set type: drug perturbation
Association: gene-drug perturbation associations by differential expression of gene following drug perturbation
Measurement: gene expression by RNA-seq

Dose=10uM, Sns-032, CDK9 Inhibitors;CDK2/Cyclin E Inhibitors;CDK7 Inhibitors targeting CCNE1, CDK2, CDK7, CDK9, CCNA1, CCNE2 (Novartis, 3025986)

Decreased expression, continued:
RHOF, OXSR1, PGRMC2, KIF11, DDX42, KAT7, CTDP1, FKBPL, ACOT1, SERP1, TNS1, DDIT4, NOP53, WNT6, NCAPH, RBM4, HMGB2, DTNBP1, KHNYN, ATG4B, TPX2, VANGL1, CDAN1, GTPBP3, RAB40C,
ZNF526, EMC8, PIAS4, WAC, SMIM26, MAPK1IP1L, ZNF668, ZFP36L2, SYVN1, EIF2B5, POM121, CPTP, ERC1, ZBTB35, RRP8, PDCL, SNAP47, FAM120B, B9D2, ARHGEF18, RAB20, SFSWAP, SMAD6, NISCH, ZC3H11A,
FBL, PEX14, EXOSC6, KLHL25, COX10, ZBTB22, PATZ1, ECSIT, PPP1CC, CLK3, TLK2, CUL2, MPST, DPH5, ALKBH2, SLC19A1, THG1L, FBXO5, GNPTAB, KRT75, NPM3, SIRT7, KIAA1671, HPS4, NOLC1,
RANBP3, ZNF276, MRPL30, MCRS1, CTDSPL, DDX11, UBE2K, EPOR, SDR42E1, TUFT1, WHR1, ZMYM3, PDP2, HMOX1, COMMD2, TNFRSF10B, JRK, PPM1D, CASP3, RBL1, TP53BP1, CNBD2, MSH6, PLAA, EEPD1,
GSK3A, CCDC71, VDAC2, GLIS2, MED16, SMURF2, SERTAD2, PPP1R13L, MN1, MIURF, TYW2, PRKCZ, AHSA1, VPS18, PAFAH1B1, VDAC3, MGME1, LRRN1, EXOC3, SAMM50, POC1A, CDKN2C, FAM120C, L3MBTL2, SIK2,
ACOD1, EID2B, MFN2, RNF4, IPO13, NUAK1, YEATS2, MTMR3, TRA2B, DDX24, TP53INP1, PHLDB1, TMEM185B, TOE1, DYRK2, POMT1, TIMM29, ASXL1, PACSIN2, MKRN2, PLCD1, SEC14L1, CYBC1, PRR14L, ATF7IP,
CBX5, ZNF260, HACL2, NR2F2, DCTPP1, MAPK7, CDYL2, ZCCHC24, SLF2, OSBPL5, SRRD, USP42, DLGAP4, NOL12, UQCRFS1, USP24, DERPC, RRP7A, URGCP, TMEM97, NIF3L1, FXR1, RECQL4, ARPC5L, CDC25A,
TRPC4AP, ZSCAN2, SON, DSN1, HSPA14, CLTCL1, SLC35E2B, SETD2, ALKBH7, TMEM80, CDCA2, MRTFA, HTR1D, TRIM32, EMG1, ZMIZ1, MRPL18, ADRM1, PPP2R5D, ELFN1, NIFK, ZNF667, ZSCAN18, DVL1, RAB8A,
PELO, COMMD7, TEX10, PRRC2A, PSEN1, WDR5, SS18, NPPC, MIMS1, USP25, ZNF48, GMEB2, RAMACL, AMOTL1, TUBB4A, TOP3B, PER1, DEDD2, CYP26B1, ARHGEF10L, ESPL1, CRKL, IDI1, SEMA4B, GGA2,
CNOT9, NPLOC4, RNASE7, GTF2IRD1, SART3, TAF11, ZNF446, RCC1L, MAVS, NCKIPSD, NFRKB, PYCR3, SELENOO, HOXC11, CITED2, PLEKHG2, REEP4, ZC3H14, RANGAP1, ENKD1, AP5Z1, TRRAP, TMEM170A, ZNF71, FOXS1,
GMPPB, ATAD5, SEMA4C, DKC1, PCNT, PRRC2C, TM2D2, WDR46, PDCD10, SF3A1, BRIX1, ATP6V1H, WIPF2, TBC1D25, PHC2, LENG1, AMIGO2, RAD51, MMP24, ETF1, HOXC13, CCDC85C, MBD4, GINS2, SLC25A15,
SMIM3, ZNF384, POLRMT, SYTL1, ZNF410, DGKA, NCAPD2, COQ8A, ELOVL6, RGS12, NRBF2, ZNF672, RETREG2, KIF20A, CIAPIN1, SLC25A25, HMGCR, FAM32A, CSK, RAB11FIP4, MAGEA3, RNF115, ZNF691, RSAD1, ARMC6,
SGF29, RMI2, PYM1, RDH13, ERAL1, RLIM, TJP1, CDK5RAP1, EIF1B, HMX2, ZFYVE26, LYPD1, SRP54, HSDL1, CSNK1G1, KANSL2, RPTOR, PDF, TTF1, CPSF3, CDS2, SCO1, PIGV, NDE1, GTF2B,
THUMPD3, GSK3B, SHFL, MASTL, METAP1, PPME1, ARMC1, ERBIN, PRKAB1, TMEM51, DHTKD1, RAB14, THOP1, CREB5, MOCS3, USP3, WFS1, BTRC, CHD4, FBXO21, PDGFA, LOXL4, SMARCD2, ZFPM1, FAM185A,
MBLAC1, PUM2, EIF5B, IQSEC1, LDLRAP1, EED, TEDC2, FAM47E-STBD1, MKS1, NOTCH2, NAA60, MICU1, LAMA5, GLI2, FYN, DCAF7, METTL4, PEX11B, ZNF644, NBPF1, C4orf46, PGM3, FLYWCH2, ARSI, VGLL4,
TOR4A, FOXO6, ZFP64, PPP1R10, NUBP2, NEDD9, MTG1, NTHL1, TRMT10C, MAB21L4, CPT2, NFKB2, TEFM, ARHGAP10, TBC1D10A, NRAS, AGFG1, TRMU, PRELID3A, KRT18, SACK1H, PPP4R3A, FANCE, DHX36, AQR,
CBX4, PPP1R9B, PNN, GAPVD1, BANP, HINFP, C6orf136, ZNF134, ATF4, FLT3LG, COASY, GEMIN7, SETDB1, COQ9, SAFB2, CTDSP2, SF3A2, BCL9L, OGA, NEURL1B, RAB10, CLTC, SLC25A19, ETV6, CTCF,
KLF11, NOB1, NELFB, WRAP73, RNF135, NMNAT1, CALCOCO2, ARL4D, GNAI3, TIGD5, SFMBT1, NAP1L4, SURF6, WAPL, VPS39, MED21, SNRNP35, COQ8B, INTS11, TMEM70, DDIAS, ITM2C, C12orf43, FDFT1, PLEKHJ1,
CCDC93, MCMBP, USP36, TENT4A, GIT1, ANKZF1, RPRD2, DNAJB12, FBXO28, PINX1, NUDT18, RSPRY1, NUP98, INPP5E, PI4KB, TP73, PPM1A, CDC42EP2, AAMP, PTCD3, HMG20A, AFDN, GLOD4, IKBKB, RNF121,
RIPK2, PPP2CA, CRY2, SMYD5, POLL, TBKBP1, MRPS18A, KDM4B, ZNF174, E2F6, CYB561D2, ZC3H3, CDC25B, VPS33A, UAP1, MTFR2, FIP1L1, KLC4, ZDHHC7, KIF5B, USP9X, APBA3, SRSF2, GOLPH3L, ZNF76,
STK24, KCNN4, TICRR, ZC3HC1, MIER2, SNAPC4, RAD51D, SUOX, TRIM68, MYD88, UTP23, MAGEA1, BLCAP, TIPE1, STK11, PEAK1, TJAP1, CDC27, POGK, FNTA, SNX21, HOXC6, CSDC2, ZRANB1, ROCK2,
NOP9, TICAM1, KTI12, BFAR, TNIP2, MRPL55, MYORG, GRPEL2, ANKS1A, SLC2A3, ANKRD11, HNRNPA0, CREBBP, KANK1, CAPRIN1, ZNF331, FBXO42, EPHB3, FAM20C, HSF2, ROGDI, FAM53C, ORMDL3, RNF8, ZNF584,
DEPP1, EIF4G3, AK8, AKAP9, AP5M1, EP300, ACKR3, CDK11B, ATXN1L, TRIM35, C1orf50, REST, MRPS5, EAPP, GPR39, ATP6V0D1, DENR, MAP3K4, LPIN1, SRGAP2, NUMA1, ZW10, RAB18, SEPHS2, ATP1B1,
PYDC1, GGPS1, HOXC10, MTMR12, TBP, MMS19, PYGO2, RSBN1L, RPL36AL, FANCF, TEF, TUT4, RBM6, EIF4E, ZNF248, PAAF1, FBXO11, CNOT11, WDR25, LLPH, ZXDB, UBAP2, EPC2, WASHC1, PAQR4,
MRGBP, ATG2A, CARD10, VMP1, CDR2, EHD1, FAM168A, PRC1, TMEM41A, TECPR1, CIAO1, CASKIN2, WDR3, XRCC1, ZNF316, FDXR, CDC42SE2, TCF7L1, ADORA2B, XRN2, EGFLAM, PITX1, KRT80, DIRAS1, ERBB2,
DAND5, UBE2G1, SIRT6, WDR70, UBN1, ING3, TBC1D10B, TMEM203, ZNF16, CDKN1B, MOB3A, CREB3L4, TTPAL, YWHAH, LRSAM1, MED27, SH3RF2, ZNF480, TNIP1, ATP5F1A, FBXL15, EIF3L, ACOT2, SACK1G, ARHGEF2,
MDFI, FUNDC1, MPP3, NAGK, COQ10B, MEAK7, RNASE12, DGAT2, RIC8A, NR2C2AP, WDFY3, MCAM, SPRED2, HMGXB4, CCS, RAPGEF2, RPL18, WWC1, RNF139, NVL, RAB21, IKBKG, ZSCAN21, FASTKD5, ABT1,
ZNF787, SIK3, TSC22D1, TAC4, TCF7L2, PPID, KBTBD2, WDR24, TBC1D22B, TXNDC11, MYOM2, TPRA1, PIDD1, EXOSC7, ZFYVE1, PTBP1, ADAT1, SLC25A29, TWIST2, CROT, POLR2H, SEC22A, MAU2, HMBS, GPATCH8,
ENDOV, DPF2, CPSF2, ZNF512, VAC14, E2F2, MED20, EIF5, RTKN2, PIF1, STRBP, CWC25, EZR, ZSCAN32, ZNF24, ADIPOR2, TIMM8A, YARS2, UBR7, RAB3GAP1, RPP14, MAK16, HSD17B7, SMARCB1, ELOVL5,
C1orf35, ZC3H18, RBM15B, MAST3, ATG16L1, HNRNPD, LZTS1, PLEKHO2, SPATA2L, AIFM2, METTL1, DTD1, DELE1, GJB3, MPHOSPH10, CBX8, PPIE, HCFC1, POLE, CSE1L, CASP6, HNRNPU, CPSF7, CREB1, MED7,
HILPDA, GPANK1, LYSMD4, NOL6, POLR2D, LETM1, TOM1L2, MRPL50, SQLE, GATAD2B, PTPN1, OXSM, RDH14, FBXO31, MTMR14, OGFOD1, CXXC1, FZD1, SMCR8, UTP20, ZNF850, CENPE, MCM6, EDC3, VPS37C,
SNX8, PML, CGGBP1, PPP4R2, WIPF1, CCDC6, ERH, MORF4L2, HMCES, CC2D1A, MADD, NKX2-5, NEK2, LOC102724023, STRADA, KRTAP2-3, NES, KAT14, PTPN3, TOR2A, DLST, MCU, FLAD1, RFC4, ARG2,
AURKAIP1, NACC2, RCCD1, RBM48, FRMD5, NOP2, OPA3, ZBED4, ZNHIT6, HSD17B4, NR3C1, RETREG3, ZNF514, DNAAF2, PKMYT1, TIAM2, SMARCAD1, ESCO2, UBOX5, SLC25A28, PRPF6, PHLPP1, FNBP4, ZNF662, S100PBP,
ZFHX4, MPLKIP, MBD1, HYLS1, RASSF1, DDX10, HNRNPR, SPG7, C1orf52, LTV1, METTL6, AP4M1, IFNAR1, LGALSL, KLHL29, SBNO2, NECTIN2, ZBTB24, RPUSD4, SYNRG, TBC1D20, SLC67A2, PANK4, HTD2, ASB8,
ING1, KLF6, MLPH, CLSPN, DDX20, PWP1, PRR5L, NXN, EHMT1, MAP3K6, SPSB1, TPCN2, CKAP2, ESS2, CHCHD4, PICK1, PLAT, FBXL3, RHBDD3, NCAPD3, EXOSC3, GINS3, TBC1D13, LCK, BRD4,
CSTF3, ZNF766, FANCG, RBM4B, DBF4, D2HGDH, TTLL4, ID3, SFPQ, PSMC2, AMMECR1L, ELP6, VASH1, ZNF239, CBX3, EZHIP, MSX1, IPO7, NRF1, HDDC3, PUM1, NSD1, NUP160, WDCP, SPAG5,
ZHX2, PRICKLE2, ANKLE2, OTULIN, SNRPA, SLX4, G2E3, PARP12, BRICD5, GFOD2, GLI3, NAT14, ASTN2, UBE2L6, STK17B, ANKFY1, ABL2, SUN2, SH3BP5, SEPTIN9, FITM2, IFT140, SSNA1, GTPBP4, SUSD6,
NIP7, UBR5, CHAF1B, POGZ, TP53BP2, TADA2B, ZNF830, PHLDB2, ZNF404, SH2B1, TOM1, WDR4, DGKD, CKAP2L, MZF1, MARK3, SERBP1, MNT, ANP32B, NCOA6, PET117, EPN2, ABHD11, SRC, VMA12,
ZIM3, RNF24, CLDN15, DHX35, DPYSL5, WWP2, RNF31, ERVK3-1, TOP3A, CCDC88B, CCDC34, BAIAP2, SEMA3B, IKZF5, CLINT1, RPUSD1, NCOA5, KRIT1, ANP32A, SMCHD1, ARFIP2, RPRD1B, ZNF688, CEP85, FBXW2,
GIGYF1, BCL9, PITX2, SYNGR2, SYNGR3, TNRC6A, PXMP4, EIF2S2, CBR1, ACD, CAMSAP2, RRS1, MISP, PMPCB, USP47, ZNF473, FAM110B, TNRC18, OTULINL, POU2F1, DDX19B, PTPN18, DSTYK, RPS6KB1, CENPM,
TBL3, SWSAP1, GOLT1A, THUMPD1, MTFP1, TLE1, GCLC, UNC119, MCM7, PRPF3, WNT5A, KLHDC4, EIF3A, NCBP3, DGCR2, ABHD8, STAM, HOXB3, PTGES2, ARID3B, GLRX2, PIK3R4, URB1, GEMIN6, GPBP1,
IFNGR1, SGTA, AZIN1, RAP1B, STK36, UQCC1, KCNG1, TANC2, BTG2, CRMP1, NR1H3, SLC35A4, RNF166, UTP3, UNC50, ACBD4, NFATC3, ZNF45, PTPN21, TRIM21, SLC25A38, SHQ1, REPIN1, CCM2, ARMCX2,
ISOC2, DNMT1, KANSL3, EPHB6, REXO4, DCAF5, KIAA1217, PXDC1, JARID2, EXOSC10, CNKSR3, VLDLR, C8orf58, DOLPP1, EIF2B4, ZNF671, HERPUD2, PCYT1A, SOS1, TGFB1I1, MDN1, SYDE1, GLI4, GSTT2, CLDND2,
HMGB3, KIF2A, RAB26, PHKG2, SYT12, ARHGAP31, BRF1, PARP14, DDX51, KIAA0232, ZNF496, MED19, UACA, MFSD2A, TGFBI, CENPL, BEX4, PNISR, CEP192, FOXF2, MRPS27, SMTN, SPAG7, CAB39, FN3KRP,
ADGRE5, ELAC2, TRIM65, POLR3E, ZMYND8, LMBR1L, PTCD1, TNFAIP1, NEU3, DHX34, ARCN1, LMO1, UBALD2, CHRAC1, IKBKE, OSBPL2, LINS1, ADAT3, RHPN2, ARHGEF11, RPS6KA3, DNAJC11, PIK3C2A, PABPC1L, MRPL45,
VPS4B, PHF21A, SYF2, BCL11A, C6orf47, JADE1, RACGAP1, DEAF1, NSD3, UPF1, TEPSIN, CHSY1, RNF169, HUNK, GMEB1, PRR5-ARHGAP8, SAT2, VIRMA, SESN2, ORC4, LRCH3, SNIP1, CCDC174, WDR18, GPT2,
MAEA, DTX3L, WDR62, FARP2, LSG1, ST20-MTHFS, TMCC1, FBXO7, ANKRD16, UNC13D, LCMT1, ZNF207, GPATCH2L, DPH7, SCD5, TFCP2, POLR3H, THEM6, MTERF4, DEDD, LARP4B, TBCCD1, TIFA, C19orf44, RCOR1,
FOXK2, HOXB13, SMNDC1, ZNF275, EFNA3, INO80B, PBDC1, STRIP1, ENDOG, BRD7, MED13, ENC1, GINS1, BICD1, TCHP, DNAJB5, DTX1, USP35, TMEM200C, PLEKHG4B, ARFGAP2, ACVR1B, INTS14, AMBRA1, GABBR1,
NOL10, SSBP2, ARHGEF17, TTC1, METAP2, CHMP4B, KIF3A, ABHD17B, TPRG1L, CDV3, YJU2, RFWD3, LCAT, TRAPPC11, MKLN1, MSANTD4, MAX, SRI, TBC1D2, NUDT16, CBFA2T2, PCED1A, TROAP, CACNB1, LMNB2,
EEFSEC, FBXW9, COIL, TRIM39, OGDH, IGSF9, ATMIN, KNSTRN, AGAP4, RRAGA, PHGDH, COG8, NEIL3, MACO1, PRKCQ, CTTNBP2NL, MTHFSD, ARMC8, TRO, ALG12, NCOA1, DAB2IP, UBQLN1, ACOT4, MTOR,
MFHAS1, SIRAL1, ZNF821, ACIN1, NOTCH1, LYN, PITPNM1, SULT1A4, AUTS2, GUCY1A2, POLM, TLR4, HIC2, CD70, C1orf174, DDX28, CTBP2, FZD5, SCHIP1, AIMP2, ETAA1, RGS10, PLIN2, PSMD12, ZBED3,
PRKCD, SLC2A6, SLC25A17, COX15, FAM156B, HOXA7, NIT1, SSC4D, AARS2, TOR3A, TGFBRAP1, CAND1, BLM, ARID3A, USP13, POLR3A, SHROOM3, DNMT3B, BCS1L, PID1, CCAR1, ADORA2A, NCDN, SLPI, WNT11,
ZNF783, ZFYVE19, INO80, PBK, ZNF324, EIF4B, WNT5B, MACF1, FAF2, MEF2D, NADK2, SNX2, TARBP2, BRCA1, MON1A, ACCS, SMAD1, MOB3C, CALN1, ATL2, KLHL9, CEBPD, GCNT1, INCENP, QTGAL,
PKNOX1, CFAP20, ARMC5, ZNF706, ZNHIT3, PELP1, SLC39A11, DEGS1, TAF3, ASF1B, GATAD1, CCSER2, MED26, PPRC1, KPNA1, NF2, PLEKHA2, RMND1, ZNF35, ANKRD1, SNPH, UBE2H, SPECC1, ZNF83, TNPO3,
RFXANK, RAB43, PRR5, HEXD, JOSD1, SCAF4, ZNF444, NAA15, MCL1, BCL11B, CELF1, CYB561D1, DUSP16, MLLT1, EFHC1, INSIG2, FIGN, INTS2, MIA3, GTF3C1, ZNF827, TRPV4, GZF1, C19orf73, DHX38,
R3HCC1L, PDCD11, FAM219A, MEA1, PRPF38B, DNAJC8, STEAP3, RBM18, C21orf58, ASAP3, AREL1, KCNK6, AJUBA, PPY, PLEKHO1, DCUN1D1, TAF6L, PBXIP1, BPTF, SDSL, XRRA1, ZNF580, ZKSCAN5, MOB4, CELSR3,
PREB, SMAD5, MRPL20, STK17A, UIMC1, ZNF451, ZNF875, REPS1, GSN, RIN1, SOCS6, ETS2, EXT1, TNFRSF12A, RANBP10, ADCK1, FAM187A, TFG, ERMARD, SGMS1, L1CAM, DDX55, GEMIN5, CXCL14, HMGCS1,
NANP, EZH1, ORC6, GLCE, ELL, KLHL4, IFFO2, ZFYVE27, KLHL12, GTF2H2, SRP19, THAP8, FLCN, PDE4DIP, ZNF697, PIK3CB, PRPF38A, KIF15, KATNB1, INKA1, CCDC24, MARK4, PRICKLE1, BCL2L1, ZNF621,
UBALD1, DLC1, ZNF572, LIME1, NAGS, KHK, DMXL1, SUGP1, KCTD15, PRPF31, RNGTT, GLS2, FBXO46, PHF21B, ZNF211, IGF1R, NCALD, RNF168, FAT1, SPIN3, KCNK5, ZNF26, TASOR2, ITPKC, INTS3,
ZNF589, WTAP, POLR1E, DHX29, C11orf71, ALOX5, ZNF652, UBE2T, MAGI1, BRAT1, PIM3, RTEL1, SEC22C, WDR43, SYT17, SRSF7, CDC7, ELMOD3, CENPB, RBM8A, WDR73, NGDN, DHRS1, SLC26A11, CBY1,
SAV1, TENM3, NFX1, THADA, CRAMP1, GOPC, MOGAT1, NOA1, FAM217B, HOXD9, NDC80, TREH, UNC119B, DIS3L, ETV2, PRR3, NMT1, TNKS2, STON2, DTX3, PAK1IP1, ARVCF, TUBGCP5, FICD, PRDM4,
PILRA, HDAC5, FAM193A, UPF3B, PDGFC, FZD4, TMEM243, URB2, E2F4, NCKAP5L, BUD13, AKIRIN2, COL16A1, IQSEC2, RUNX1, C8orf76, NUMBL, AP1M1, NAA40, RRBP1, TUBA4A, PDE12, TSPAN14, ISY1-RAB43, RGMA,
ARRB1, VPS37B, MICAL3, CREBZF, CEP72, ERCC6L2, TUBA1C, ACSL3, GRAMD1B, ARMCX3, AHNAK, SHOC1, ZNF487, YTHDC1, ZNF503, NAPRT, PPHLN1, SENP2, PPWD1, RCL1, PPP6C, FBXO44, DYRK3, RBMX2, HSH2D,
ZKSCAN2, FAM43B, SETD6, ZFP41, PRPS2, KMT2B, DCAF1, PHETA2, DDI2, EXOC1, ARHGAP11A, IRX3, SEMA4D, HAT1, GPR87, F11R, TMPRSS5, KDM1A, WASHC2A, PDCD7, DNAJA3, ZNF407, MAGEA12, CACNB3, CECR2,
THAP3, CLSTN3, SLC29A2, CASTOR1, STX6, IFRD1, SEC24D, MECP2, CENPT, MAP2K4, CDK10, POMGNT2, PAOX, COG1, EMC2, CES2, CCDC134, EIF2B2, PRDM2, NUFIP2, ANKRD17, ZNF549, KMT2A, GLG1, DCAF12L1,
CDC123, RNF20, IGHMBP2, CTIF, RIPOR2, FAN1, BCAS2, MUS81, CCDC117, ANKRD50, IQCC, GATD1, TAF4, U2AF1L4, NOTCH3, ZNF749, SPATS2, HOXD11, DDX52, ARID5B, CLPX, GPR108, NUDT6, PGF, DENND4A,
TEAD4, DENND4C, KIAA0040, SPRYD4, CCDC126, FEM1B, SPSB3, GBA2, STAT2, KLC1, IMP4, SMG6, DCTN5, DNAJC21, CNOT10, ALPK2, MND1, MLXIP, TRIP11, CNKSR1, C15orf61, FAM222B, GATA4, MAGED4B, USP21,
SOCS4, MMADHC, CCDC8, MED11, SAYSD1, IRF2BP2, YY1AP1, MYO18B, YEATS4, ACSL1, GOLGB1, CHST1, POLR1B, TRIM45, NFATC2, KAT6A, ARFGAP3, FDXACB1, ZBED5, MIS12, MB21D2, DTWD1, SRXN1, HELZ, NFE2,
BIRC6, RNF213, RPAP1, IRX4, EFR3B, RCC1, DHX33, XPO7, LZTR1, ZNF90, RBBP5, MED15, ATG7, C5orf24, PANK3, NAF1, MAGEA11, BLACAT1, SLC26A6, PIP5K1C, PEX39, IREB2, RFX1, VRK3, NUDT10,
USP20, COG3, ACSF2, SMARCA4, INAFM1, LRRC1, MEIS1, BBS7, ANKS3, MCM4, HERPUD1, OSGIN1, PHF12, ZNF577, DNAJC14, NBAS, ZSCAN25, PPM1B, TSC22D4, SIX1, DAGLA, DBN1, ASCC1, SLC52A2, YPEL5,
ERLEC1, CLIP2, ALS2, GPSM2, LBX2, NOL7, SLC67A1, TMEM121, LMBR1, FBXO9, ASPSCR1, KCNC4, MAP4, SUPT20H, FOXJ3, CX3CL1, CCSAP, DALRD3, EML4, MRI1, NPR2, PSME4, STK38, PFKFB4, RAB7A,
PRIMPOL, YOD1, PITHD1, DUSP18, TMPO, MMUT, PTPRU, SNX33, AIFM1, RAPH1, MIIP, SACK1D, RAB3IL1, SIGIRR, EIF4E2, TRIM24, SOAT2, YY1, BAIAP2L1, ECI1, HOXA9, CCNQ, EXOG, RIC8B, PNMA2,
ASF1A, PPP4R1, ZNF653, NUB1, DIAPH3, ITSN2, EPM2AIP1, NCF2, DCBLD1, HOOK2, SARS2, PDK2, OTUD7B, STARD13, CWC27, ATPSCKMT, FAM229A, RAD54L2, DLK2, MSMO1, SLC1A5, THAP4, ARHGAP35, GEMIN2, ARAP1,
GPHN, OCEL1, NSMCE4A, RHPN1, NUP37, AP4B1, TBC1D23, SPTY2D1, PARD3, AEBP2, RAP1GAP2, EIF1AD, ABCD4, BDNF, LRRN2, RASAL2, PUSL1, PPARD, WDR26, RBM12B, FLYWCH1, SPACA6, SHPK, RAB2A, EHD4,
RRAGC, HSPB2, ZDHHC14, BSDC1, SHISA9, WDR48, COPS2, FRS2, MAT2A, ADGRL2, DDX3X, B3GNT4, ARL17B, CABIN1, CYP2R1, GPATCH4, PDPR, KLHL42, VGLL2, TARS2, KMT2D, MAPK8IP3, CUL4A, EZH2, CEP97,
ENGASE, TREX1, TRA2A, C2orf72, GP6, IFNGR2, ZXDC, ZNF780A, DHDDS, HUWE1, USP30, STON1, ZNF700, OTUB2, LRWD1, WRAP53, ZNF704, FAM193B, ZNF281, SMIM19, FNBP1, MED14, RIOK2, NUDT4, BATF3,
SLU7, TMEM79, CDK5R1, PIGW, SLC38A7, ZACN, KDM2B, ANAPC1, TUBD1, SLC7A6, RBMXL1, SETD1B, TNRC6B, USP48, CERT1, ABHD10, SEC24A, EIF2AK2, ABCB9, TSLIG3B, HGH1, ZSWIM1, MON2, NIPSNAP1, GSPT2,
TMEM214, CNOT6, ATP6V1B2, GIT2, CEP55, TLCD1, SAP30, ARHGAP12, TMEM8B, PDLIM7, RNF19A, GABPB1, SUPT6H, SESN1, ABTB1, SMIM7, SIRAL2, TSPYL1, ABHD13, USP54, RAB9A, GRSF1, FBXW7, GTF3C3, BCL7B,
ACP6, VPS26B, SRPK2, ATXN2, TMEM68, ACAD8, ZBTB3, IVD, ZBTB7A, CGN, ZNF516, PER3, AXIN2, LRRC75B, ZNF227, BLOC1S3, LMTK2, AGFG2, ZC3H13, SHROOM1, MIER1, ARTN, ELMO3, DR1, CCDC107,
MANBAL, CDIP1, EMC9, NEUROD1, ZNF121, SQSTM1, INAVA, AKAP13, ADCK2, RABGAP1, LRP6, SMARCA2, ECT2, GTSE1, PDCD6IP, KSR1, GPSM1, TM7SF2, MUC1, NOTCH2NLB, ZNF33B, SPPL3, PARS2, INAFM2, GPX8,
BCAS3, BMPR2, MAML1, DEMA1, BAG5, ZNF619, NKRF, RBM42, ABCA13, SLC25A32, SOX13, GPRC5C, SLC45A4, NAA80, MESP1, KHDRBS1, MYT1, BCORL1, INPP5F, WDR7, ZNF414, PROC, ADRA1B, B3GNT3, TPD52L1,
HCCS, GORASP1, ZNF22, NECAP2, OGDHL, INTS8, RNF40, PAPOLG, POLD3, CCDC9, AP1G2, DCPS, CCDC186, PPP2R5E, LIAS, CUL3, ARRDC2, HOXB5, MPP2, SLC35C1, TPD52L2, BLOC1S4, PHF20L1, IL18, RXRA,
INPP5J, ACTR8, ZNF547, WDR44, HMMR, MOV10, RGPD1, ZNF629, YPEL1, MAGED4, EXOSC9, PLK4, GLT8D1, MYZAP, LDLRAD4, MED4, ZC2HC1A, COPS7B, BCOR, CDCA7L, LIN54, CLCN6, MYC, ENDOD1, PKD1L2,
PCNX1, MPHOSPH8, LYSMD3, SLC20A1

Link: https://pubchem.ncbi.nlm.nih.gov/compound/3025986
